# BRD-K06593056_-666_MCF7_24.0_h_20.0_um

Organism: Homo sapiens
Source: Harmonizome dataset LINCS L1000 CMAP Signatures of Differentially Expressed Genes for Small Molecules
Set type: small molecule perturbation
Association: gene-small molecule associations by differential expression of gene following small molecule perturbation
Measurement: gene expression by L1000 assay

Increased expression (63):
CYP4B1 PHGDH AKR1C1 ETHE1 ORAI3 FGB SMAD3 HMOX1 CEACAM6 DGKA ZFP36L1 PSAT1 KRT23 VEGFA DDB2 CFB PRG2 RARRES2 AZGP1 CD55 ANG BMP2 CCL5 SDC4 FKBP11
ARHGEF2 TNFRSF10B 1060P11.3 SHMT2 ADGRG6 TXNIP ASNS ELF3 AKR1C2 CDKN1A VTCN1 ASS1 UBE2L6 GADD45A BTG1 COL14A1 PRUNE2 NKG7 VAT1 MT1X NUPR1 DEFB1 BLNK BTG2 SEZ6L2
KRT15 DNAJC12 TSC22D3 TRIB3 DDIT4 SCNN1A CBS ADIRF RAP1GAP SEL1L3 FGG SCGB1D2 IGKV1-5

Decreased expression (59):
- ADI1 (acireductone dioxygenase 1)
- ASPM (assembly factor for spindle microtubules)
- ATAD2 (ATPase family AAA domain containing 2)
- AURKA (aurora kinase A)
- BCAT1 (branched chain amino acid transaminase 1)
- BIRC5 (baculoviral IAP repeat containing 5)
- BUB1 (BUB1 mitotic checkpoint serine/threonine kinase)
- CA12 (carbonic anhydrase 12)
- CA2 (carbonic anhydrase 2)
- CCNA2 (cyclin A2)
- CCNF (cyclin F)
- CDC20 (cell division cycle 20)
- CDCA3 (cell division cycle associated 3)
- CDK1 (cyclin dependent kinase 1)
- CDKN3 (cyclin dependent kinase inhibitor 3)
- CENPA (centromere protein A)
- CENPE (centromere protein E)
- CENPF (centromere protein F)
- CEP55 (centrosomal protein 55)
- CHORDC1 (cysteine and histidine rich domain containing 1)
- DEPDC1 (DEP domain containing 1)
- DLGAP5 (DLG associated protein 5)
- DNAJA1 (DnaJ heat shock protein family (Hsp40) member A1)
- EIF1AX (eukaryotic translation initiation factor 1A X-linked)
- GTSE1 (G2 and S-phase expressed 1)
- H2AX (H2A.X variant histone)
- HMGCR (3-hydroxy-3-methylglutaryl-CoA reductase)
- HMMR (hyaluronan mediated motility receptor)
- HSPA8 (heat shock protein family A (Hsp70) member 8)
- JPT1 (Jupiter microtubule associated homolog 1)
- KIF14 (kinesin family member 14)
- KIF20A (kinesin family member 20A)
- KIF23 (kinesin family member 23)
- KPNA2 (karyopherin subunit alpha 2)
- LDLR (low density lipoprotein receptor)
- MKI67 (marker of proliferation Ki-67)
- MRPS2 (mitochondrial ribosomal protein S2)
- MSMO1 (methylsterol monooxygenase 1)
- NEK2 (NIMA related kinase 2)
- NUSAP1 (nucleolar and spindle associated protein 1)
- PBK (PDZ binding kinase)
- PCDH9 (protocadherin 9)
- PDLIM5 (PDZ and LIM domain 5)
- PLK1 (polo like kinase 1)
- PRC1 (protein regulator of cytokinesis 1)
- PSRC1 (proline and serine rich coiled-coil 1)
- PTTG1 (PTTG1 regulator of sister chromatid separation, securin)
- S100A7 (S100 calcium binding protein A7)
- SDC2 (syndecan 2)
- SPC25 (SPC25 component of NDC80 kinetochore complex)
- SPDL1 (spindle apparatus coiled-coil protein 1)
- SQLE (squalene epoxidase)
- TMEM164 (transmembrane protein 164)
- TOP2A (DNA topoisomerase II alpha)
- TPX2 (TPX2 microtubule nucleation factor)
- TUBB3 (tubulin beta 3 class III)
- TUBB4B (tubulin beta 4B class IVb)
- UBE2C (ubiquitin conjugating enzyme E2 C)
- UBE2S (ubiquitin conjugating enzyme E2 S)
